# Dicumarol-13 mg/kg in Corn Oil-Rat-Liver-3d

Organism: Rattus norvegicus
Source: Enrichr library DrugMatrix
Set type: genes differentially expressed in rat or human cells and tissues after a compound
Resource: https://ntp.niehs.nih.gov/drugmatrix/

Up-regulated or higher (293):
Aadat, Acat1, Acly, Acp2, Adhfe1, Adra1b, Adra2b, Agt, Ak2, Akap4, Akr7a3, Alas1, Alb, Aldh6a1, Amacr, Amfr, Aox1, Apoo, Arhgef7, Atg101, Atp5f1a, Atp5f1c, Atp5f1d, Atp5mc1, Atp5mf,
Atp5pb, Atp6v1c1, Atp6v1f, Azgp1, Baat, Bach1, Banf1, Bola1, Brd2, Btf3l4, C1qbp, C1s, C3, C5l1, C9, Ca3, Calm3, Camk1, Camta2, Canx, Cavin3, Ccs, Cdc50a, Cdv3l1, Ces1e,
Cfi, Chdh, Chpt1, Cideb, Clta, Cltc, Cmbl, Commd9, Cops9, Cox7b, Cpb2, Cth, Cxxc5, Cyp3a18, Cyp3a23-3a1, Cyp4f6, Cyp51, Ddx21, Ddx27, Decr1, Depp1, Dhrs1, Dhrs3, Dnajc3, Dpys,
Dusp2, Ebpl, Eef1b2, Eef1g, Eef2, Ehhadh, Eif3h, Ephx1, Etfb, Fabp1, Fads1, Fads2, Fam120a, Fam162a, Fam89b, Fbxw5, Fetub, Fgb, Fh, Ftcd, G6pc1, Gars1, Gc, Gch1, Gclm,
Gdf11, Gk, Glmp, Glod4, Gnmt, Grhpr, Gsta2, Gsta3, Gstt3, Hibadh, Hmg20b, Hmgb1, Hmgcs1, Hrg, Hsd17b10, Hsd17b12, Hypk, Id2, Idi1, Ifrd1, Ilk, Irak1, Isca2, Itih3, Itih4,
Kdelr2, Lamtor2, Larp4b, Ldha, Lipc, LOC302085, Lrp1, Lrpprc, Luc7l2, Lypla1, Man1a1, Map2k5, Mapk14, Masp2, Mdh2, Me1, Mgat4b, Mgst1, Mif, Mlycd, Mrpl53, Mrps14, Mrps16, Mrps28, Msrb1,
Mta2, Mtarc1, Mtx2, Mxd4, Nae1, Ndfip1, Ndufa3, Ndufb5, Ndufb7, Ndufs2, Ndufs6, Ndufv2, Nit1, Nlgn2, Nme1, Nme2, Nop10, Notch2, Nptxr, Nrep, Nudt21, Nudt4, Orm1, Os9, Osbpl9,
Pabir1, Pacc1, Paics, Park7, Pcbp1, Pck1, Pdcd2, Pdcd6ip, Pdf, Perp, Pgap6, Pggt1b, Plbd2, Pmvk, Pc, Popdc2, Ppcs, Ppdpf, Ppp1ca, Ppp1r3c, Ppp4r3a, Prdx1, Prelid1, Proc, Prph,
Psenen, Psma2, Psma4, Psmb2, Psmb3, Psmb4, Psmd3, Psme4, Pts, Pxmp2, Pyroxd2, Rab5if, Rai14, Ran, Rbbp7, Rbis, Rbm8a, Rbp1, Rcl1, Reep6, Retsat, RGD1309362, RGD1565157, Rida, Rmnd5a,
Rnase4, Rnf130, Rnls, Rock2, Rpl23, Rpl32, Rpl35a, Rps10, Rps11, Rps20, Rps5, Rps7-ps20, Rps8, Rras2, Sap18, Sarnp, Scp2, Sdhb, Selenop, Serpina3c, Serpina3m, Sert1, Slc10a1, Slc22a18, Slc25a20,
Slc25a25, Slc35b3, Slc66a2, Smad5, Son, Spp2, Srsf11, Srsf5, Stard10, Stmp1, Sumo3, Taldo1, Tars1, Tbca, Tgoln2, Tm9sf2, Tmbim6, Tmem135, Tmem150a, Tmem205, Tmem208, Tmem248, Tmt1a, Tpsb2, Tpt1,
Tram1, Tsku, Tspan31, Tubb4b, Ube2g2, UGT1A6, Uqcrh, Use1, Usf2, Usp14, Usp7, Vtn, Wbp1l, Wbp2, Ybx1, Zc3h15-ps3, Zfp638, Zfx

Down-regulated or lower (307):
Aadac Abcb11 Abcb6 Abcc2 Abcc6 Abi1 Acaa1b Acaa2 Acadl Acadvl Acox2 Acsl1 Acsl4 Adh1c Adi1 Adipor2 Adtrp Agxt2 Ahcy Akr1a1 Akr1c14 Akr1d1 Alad Alcam Aldh3a2
Ang Apcs Apoa1 Apoa2 Apoa5 Apoc1 Apoe Arf5 Asgr2 Tat Atf3 Atp1b1 Atp5mc2 Atp6ap2 Avpr1a Babam2 Bckdhb Bri3 Bsg Btf3 Btg2 C17h6orf62-ps1 C1qa C1qb C1qc
C4bpa C4bpb Ccdc126 Ccdc80 Ccl6 Cd1d1 Cd302 Cd63 Cd74 Cdc42 Cdip1 Cdo1 Cept1 CES5 Cisd1 Clec4f Clns1a Clpx Cnot8 Coa5 Col4a1 Comt Cops4 Copz1 Cpn1
Crat Crb3 Ctss Cxcl12 Cyb5a Cyp1a2 Cyp2a2 Cyp2c11 Cyp2c22 Cyp2c6 Cyp2e1 Cyp7a1 Ddc Ddhd1 Dhtkd1 Dmgdh Dnajc15 Dnase1l3 Dpm2 Dpp4 Dpyd Ei24 Eif5 Ephx2 F5
Fahd2a Fasn Fcna Fmo1 Fos Foxa2 Fth1 Gadd45a Gbe1 Gda Gdi2 Ghdc Gjb1 Glyatl2 Gnpnat1 Golga7 Gsap Gstm1 Gstp1 Gusb H1f0 Haao Hacd2 Hadh Hal
Hao2 Helz2 Herpud1 Hmga2 Hmox1 Hp Hpn Hprt1 Hsd17b2 Hsd17b6 HSD3B Hspa8 Hspe1 Htra1 Ibsp Icam2 Ier2 Igfbp2 Igfbp3 Il33 Immt Inhbe Jpt2 Jtb Jun
Junb Kcna2 Khk Klf6 Klf9 Pnp Klkb1 Lamp1 Lamp2 LOC100125365 LOC120101643 LOC685548 Lsr Macrod1 Maob Mat1a Mcee Mgat1 Mgmt Mrfap1 Mrpl15 Mrpl28 Mrps5 Mrps7 Mst1
Mtarc2 Myh9 Ndufb10 Ndufb11 Ndufb8 Nedd8 Nherf1 Nipsnap3a Npc2 Npm1 Nr0b2 Nsdhl Nsmaf Ntmt1 Osgin1 P4hb Pah Pdia4 Pdia5 Pdk4 Pemt Pfdn5 Pgam1 Pgap2 Pgk1
Pgrmc1 Phb2 Pigr Pitpnb Pkig Plaat3 Plk2 Plpp3 Polg2 Pon1 Prdx4 Prlr Prodh2 Prps1 Psmd2 Psmg1 Pttg1ip Puf60 Rab11a Rab29 Rab38 Rack1 RGD1564906 Rnh1 Rpl10
Rpl10a Rpl12 Rpl6 Rps15 Rps17 Rps19 Rps3a Rps6 Rpsa RT1-Da S100a16 Samm50 Sar1b Sat2 Sc5d Sds Sec11a Selenbp1 Selenof Selenow Serf2 Serp1 Serpina10 Serpina3n Serpind1
Serping1 Sgta Shfl Shmt2 Slc22a7 Slc27a2 Slc2a2 Slc38a2 Slc39a8 Slc40a1 Slc6a13 Slco1a1 Smpd1 Snrnp25 Snw1 Sparc Srd5a1 St3gal6 Stac3 Stap2 Stmn1 Stt3b SULT1C1 Sult1e1 Sult2a1
Tacr1 Tcp1 Tfam Tfrc Thnsl2 Tln2 Tmed2 Tmed7 Tmed9 Tmem176a Tmem50a Tmpo Tnfrsf9 Tpcn1 Tprg1l Tsc22d1 Tst Tyrobp Ube2b Ubl4a Ugdh Ugt2b15 Unc5a Unc93b1 Urah
Urod Uso1 Vdac3 Vps25 Vps51 Zfp36 Zfp36l1
